Set: LJP009 HCC515 24H-ponatinib-1.11
Species: Homo sapiens
Database: Enrichr library LINCS L1000 Chem Pert
Set type: genes differentially expressed after treatment with a drug or compound
Resource: https://clue.io/

Up-regulated or higher (78):
ABCG1 ADH1B ADO ALDH2 ALDH3A2 ANXA6 APOLD1 ASNS ASS1 ATF4 ATP9A BLNK CAMK2N1 CARS1 CBS CDC42EP3 CHAC1 CLTB CPNE3 CST1 CTSA CXCL5 DENND5A DIPK1A DUSP1
DUSP3 EEF1A2 EHBP1 EIF4EBP1 EPRS1 FBLN1 FGG GRB10 GRIA2 HLA-DPB1 HOXB7 HSD17B11 IDH1 IFITM2 IFITM3 IGL IL1R2 MAPT MTHFD2 NHERF1 NOTCH1 NUPR1 OLFM4 PAK1 PHGDH
PHYH PI3 PIK3R1 PLCB1 PLS3 PLXNC1 PROM1 PYCR1 RASA1 RNASE4 SERINC3 SH3BP4 SHMT2 SLC7A1 SLC7A11 SLPI SNHG32 SRPX STC2 SYT17 TCN1 TFF1 THY1 TP53 TPP1
USP7 VAT1 XYLT1

Down-regulated or lower (44):
HSPD1 PRKAR2B TFRC DBI CD9 KCTD12 MTUS1 CYP1B1 TNFSF10 ASPM TUSC3 PRKCH PSMA2 FEN1 PDLIM4 DNM1L PLIN2 DTL PCLAF FABP5 HSPH1 POLE2 H4C3 ERGIC2 SPARC
PNP COCH C1QBP PDLIM1 H2BC8 EZH2 HSPA8 SMAD3 TOP2A NSG1 FANCI RFC3 HPGD LSM6 NR1H2 EBP IFI27 CKS2 HSP90AA1
